Organism: Homo sapiens
Source: Enrichr library LINCS L1000 Chem Pert
Set type: genes differentially expressed after treatment with a drug or compound
Resource: https://clue.io/

Up-regulated or higher (48):
AASS, ABHD2, ACSF2, ADAM18, ADH5, AP2S1, APBB2, APMAP, APOE, ATP11A, ATP2B1, ATXN2L, BAP1, BID, BLK, C1QB, CACNG4, CACNG5, CALU, CARMIL1, CASQ1, CEP72, CERS4, CREB1, CTBP2,
CTDP1, CTDSP1, DNAH9, FAIM, FBXL12, GHR, GOLGA1, GRN, HSPA1L, IL22RA1, MCM3, NFATC3, NOX4, RAP1GAP, RFX1, SMNDC1, SNCA, SPAG7, TAF4, TBC1D1, TRAPPC3, UBE2C, UBQLN2

Down-regulated or lower (39):
AOAH, EIF4EBP1, P4HA2, EPRS1, ACOT7, GH1, DPP6, EML3, ANKRD36BP2, TFDP1, TRIB1, MRPS2, AKR1C1, NRAS, DICER1, FOXA2, MAPKAPK2, OXCT1, CEACAM3, UBE3C, MELK, CHIC2, SCP2, SESN1, CD86,
PIN1, FBN1, ARFIP1, HSPH1, TIMM17B, ASB1, CCL5, TMEM242, ELAVL1, RECK, ABHD17A, ITCH, DAXX, ATP6V1D

Set: CPC007 PC3 24H-ncgc00183696-01-10.0
